# CRCGN016_MCF10A.WT.HP_24H:E20

Organism: Homo sapiens
Source: Harmonizome dataset Carcinogenome Chemical Perturbation Carcinogenicity Signatures
Set type: small molecule perturbation
Association: gene-small molecule perturbation associations by differential expression of gene following small molecule perturbation
Measurement: gene expression by L1000 assay

clotrimazole 32.93 um perturbation at 24 h in MCF10A.WT.HP (Carcinogenome)

Increased expression (1000):
CTSL, GLRX, CCDC92, DDX10, GFPT1, MTHFD2, AGR2, SLC7A11, RAP1GAP, UGDH, TXNRD1, LRP10, ABCB6, SQSTM1, ABHD4, NUCB2, AARS1, POLD4, P4HA2, CXCL2, DNAJB2, AVEN, PCK2, HMOX1, ALAS1,
ARHGEF2, PHGDH, GRB10, FYN, SLC1A4, CDPF1, TRIB3, CCNA1, SERPINE1, MSRA, HERPUD1, VAT1, MLLT11, EDEM1, ECH1, HMGA2, LOXL1, WIPI1, CHAC1, TMEM59, GARS1, NCK2, FOXO4, YARS1, VSNL1,
CARS1, EIF4EBP1, PYCR1, SLC67A1, SIL1, OSGIN1, LOC128125814, IL1B, SLC3A2, ADGRG1, SLC1A5, CASK, PRAF2, NMNAT2, HMGCL, TIPARP, CALCOCO1, CCS, OPLAH, ABHD6, TES, XPOT, MAP1LC3B, SARS1, COLGALT2,
LAMB3, MAP1B, LARP6, DKKL1, CHIC2, HYOU1, SLC6A9, GPC1, VPS11, GPX2, NPTXR, AMN, MAGED2, MYH9, NMRK1, BCAS3, IGF2R, ASNS, STXBP1, SPG11, MYO5A, OS9, TWF2, IFT88, CCPG1,
RAB5B, SSR4, TRIB1, WDTC1, BEST1, CEBPG, LIN7A, FAM50A, GNB5, CYP4F11, ELAVL3, CES1, STXBP2, COL7A1, EIF4G3, NQO1, SHMT2, DYNLT3, WFS1, NFE2L1, SYT1, SDK2, VPS9D1, ATF6, ATF4,
AKR1C3, NRDC, LGMN, VSIG2, ABCA5, LTBR, SLC50A1, LOC114841035, GID4, DXO, SHC2, ITGAV, PSAT1, EGR1, GAA, TRIM16, BAMBI, STC2, EMC7, TM7SF2, ST6GALNAC2, CAMTA2, HAX1, GMPPA, PPP2R5B,
VPS8, SHC1, FAH, TERF2IP, IER3, IDUA, MMP1, ACVR1, DNAJC12, RELB, SYNE3, PJA1, NPIPB5, CRELD1, UNC5B, ZC3H12A, STX4, GTPBP2, GOLT1A, STX1A, GK, CUL7, GSTZ1, BSDC1, SYNGAP1,
IQSEC2, CLIP4, MORN1, SLC35B1, UGGT2, SNCB, TSC1, NOL3, CD55, RNPEPL1, DNAJB9, ZNF205, PCYT1B, FNDC4, NPPA, TARS1, DLGAP4, CHMP4B, PKP1, CNTN1, PGAP6, SPINT2, TXNDC15, AKR1C1, G0S2,
SAMD14, HSPA5, BCAT1, IQSEC3, POMT2, HECTD4, NARS1, EPHA4, CA6, ZBTB22, PINK1, TM9SF3, BCL2L2, FGG, INHBE, SLC22A6, GRIN2C, RNF187, CYP11B2, RNF103, GOLGB1, NUPR1, MAPRE3, NRCAM, TSKU,
FABP3, RBP3, IBTK, VCY1B, ABCG1, NADSYN1, HDLBP, PTPRD, IL1A, ITFG1, CEMIP2, LPO, PLCH2, CCT6B, KIFC3, CST2, PLCB1, MTSS1, DHRS7, ALOXE3, PYGB, LOC102724560, SMIM10L1, FBRS, DNAJC3,
DYNC1I1, STT3A, IDH1, EPHX1, CLDN10, GDI1, PDZK1IP1, BBC3, COPG1, GARRE1, SLC33A1, MAN2A1, LAMC2, SLC47A1, SIK2, ZNF646, ABCC3, NPC1, ARMCX3, TIMM22, TNIP1, PHF7, SRP14, ATP6AP1, TRADD,
ABCA12, ATXN1, SLC6A11, GABARAPL1, TP53TG5, APPBP2, SHC3, YPEL5, RBCK1, PFKFB4, OGT, GPR162, UBE2L6, IL21R, TNFRSF13B, IZUMO4, LY96, HAGH, ADRA2C, HADHB, FGF12, MAP4, PGM3, EIF2B4, RBP4,
RUNDC3A, PECR, DHRS4, DNAJC1, ITGB5, ESYT1, TBX2, ZNF688, PKD1, B4GALT4, APBB3, CACFD1, CATSPERZ, ANO10, CDIPT, MAP4K4, SLC17A7, MARS1, FBXW4, MAST4, DCUN1D2, PPARG, PCDHB16, ZMYM2, RPN2,
JMJD7, CNPY4, MSX2, PDGFA, CHRM3, ABCC5, COG4, HBEGF, JAK1, SQOR, CYP24A1, CTF1, HTR2A, PTP4A3, STX8, VPS13B, KCNQ4, NECAP1, PTPRG, MANBA, UBTD1, IL36RN, PLD2, ZNF768, R3HDM2,
TFE3, BICDL1, TNP1, SLC26A1, P4HB, ST3GAL1, HS1BP3, ADH7, SLC2A6, MAN2C1, GPR153, GSAP, KIAA0319, GJB1, AVIL, ADGRD2, GLG1, LMTK1, RWDD2A, PRH1, ACOT13, GOLGA3, CDC16, RUSC2, WDR19,
LMF1, TRPV4, PAPPA, LHFPL2, SARAF, JAKMIP2, EIF4EBP3, NIT1, VAMP4, DIAPH2, NCF2, RAP1GAP2, DNAAF8, SERINC3, EPAS1, FOLH1, MAFG, AMPH, PRSS22, LYPLA1-TCEA1, FAM114A1, ACTL7B, EMC3, GATA2, TPCN1,
PLA2G4B, AGPAT4, PGAP3, APH1B, RETN, ABCC1, FHL2, SCN9A, GABRB3, TMEM53, HHIPL2, ATMIN, ANKRD44, ATP9A, KRT3, LOC124904942, SEZ6L2, ACAD10, RASL11B, MICAL2, PPM1H, MINAR1, MAPK6, OSBP2, NCOA3,
MACF1, ULBP2, ITGB4, SPSB1, STN1, KCTD15, COL1A1, PALLD, CHST8, AGA, ATF3, SEMA5A, LPGAT1, SIRT2, INPPL1, SLC31A1, CFB, DDX42, STEAP1, RAB6A, VPS39, ATXN2L, ALDH1L1, CEMIP, VPS54,
CDCP1, LMX1B, AKAP4, OPTN, METTL25B, WARS1, SUPT3H, NR0B1, HDAC4, RPS6KA2, P2RX4, TMEM87A, DNAH3, ZFAND3, ATG9A, SMARCAL1, IRS1, RAP2A, PLA2G6, FKBP6, ORAI3, SERPINI1, GNA12, P3H1, PLD3,
ZNRF4, ABCB9, INHA, TPBG, GDAP1L1, DECR1, CDK5RAP3, FGF9, SLC2A1, AP3B2, ATP2B1, STX5, TXLNA, FUT1, LMBR1, GJC2, RAB13, SLC36A1, SNAP25, PLXNB3, PIEZO2, SV2B, RNF170, SERPINB8, LOC127933115,
UNC13A, PLAU, FDX1, FUT8, MYL10, ATP9B, SGPL1, WHRN, ATP6V0A1, DMTN, ADAP1, ZNF516, ITGB7, MID1IP1, SEMA6C, CPLX3, MAPK8IP2, RIN1, RAB11FIP5, FAXDC2, AACS, KDM6B, KCTD17, KDM5C, SEPHS2,
FOS, RABAC1, GABRA1, PPCS, KAZALD1, MAPK3, MARCHF3, ACSS3, SLC27A3, ITPR2, TNS4, FBXO2, DMPK, NOMO3, IGFALS, FICD, GALE, SLC35A1, TTLL3, SLC34A1, HIP1R, PRM2, VEGFA, MUC13, ARL4D,
ARSA, KMT5B, KCNK3, NBAS, STBD1, INKA2, CST4, CSP2, NOX5, ARHGEF5, NDRG1, KCTD5, CHPF2, SEC31A, OXCT2, DNM3, BCAS4, KLK1, CHRNA2, CRISP2, GALK2, MANF, ULBP1, PARK7, MTUS2,
CDSN, HAO2, MAP3K20, HEATR6, DOC2A, PCSK1, KLK14, SS18L1, H2AC6, NPY5R, NCOR2, HGSNAT, IQCC, UCHL1, SMG5, LRP5, CABYR, MBTPS1, PSEN2, WBP2, IL11, PGK2, TBKBP1, ANKZF1, FADS2,
IDS, WNT11, ATP2A2, GBA1, S100P, TALDO1, SUCO, FGF6, AKTIP, FLRT2, PPFIA2, MEF2A, MYL5, SLC22A8, CIRSR, GLRB, KLHL9, PRODH2, PTGS2, PRND, CCDC90B, MPPED1, CDKL2, PLPPR2, CSF3,
PGPEP1, MYO16, FCMR, SYP, AQP5, SRPK3, IGF2BP2, FXR2, ZRSR2, SHCBP1L, RALYL, CATSPERH, DCAF8, AMPD3, NGB, SKIC2, CTSA, SLC35E2B, GRN, SEL1L3, APBB1, RETREG2, TOP6BL, AHNAK, PRSS23,
RTN4, MAPK8IP1, USP8, LAMP2, INO80D, PRDM8, CLBA1, SEC31B, SLC5A2, NRBF2, NECTIN4, NEUROD6, CDC25B, BNIP3L, RING1, GOLGA1, CLSTN3, YIPF2, LOC124907090, SEZ6L, RRAGC, ST8SIA5, JAG1, TMEM134, YIPF4,
ZFHX3, TLE6, DOCK1, ITCH, ALS2CL, PIGV, EPRS1, TOX3, PRSS8, MUSK, TSPYL2, SOD3, CRLF2, SCNN1A, PHF20L1, HMBOX1, DPYS, TNN, ECE1, SNCA, GABARAPL2, CARS2, BRAF, ICAM4, PXDNL,
DNASE1L2, ZNF358, ZC2HC1C, DNASE2, MFGE8, IFRD1, SLC22A2, HHAT, CLCNKB, IGFBP1, PRKACG, MUS81, SMAP1, CSGALNACT2, REXO2, CLCN7, TRIM8, NELL1, TCF15, INO80B, KYNU, CAMLG, VRTN, GHITM, SLCO3A1,
CDH15, HTR5A, MYO7A, TRIM13, GCLC, CLSTN2, GSTA1, OSBPL2, N4BP3, HSD17B14, PCDH1, MKNK1, TRIM37, FNDC8, CNDP2, CSRNP2, SLC12A6, CUBN, PCDHGB6, PORCN, GBE1, MYH14, ALDH2, SPATA20, NR5A1,
ALX3, YIPF1, SEPTIN5, STUB1, LOC124906748, RAB15, SLC12A8, NOS1AP, MAN2A2, ANKRA2, HPCAL4, ENPP1, ATG13, TBX4, FCHSD2, ASS1, SIN3B, HOXB13, CXCL3, TOM1, FURIN, KIR3DL2, ISCU, ESRRA, ZPR1,
ARL8B, TMEM151B, SHARPIN, OGFOD2, NR1I3, HOMER2, KIFAP3, SLC6A14, HLCS, STARD3, HYAL4, NXF3, GALT, FHIT, DDR1, LAMP1, SSTR3, EFCAB6, ARG2, DNAL4, SECISBP2, DOHH, CHPF, FOXP3, ARCN1,
IGHMBP2, UFM1, TOLLIP, EVX1, SLC35F6, SPX, ZFYVE26, TLX1, DYRK3, TCHH, JARID2, INPP5K, BGN, ACO1, MADD, RTN3, ABCC2, TMEM43, PLEC, KCNJ6, NALF2, PIPOX, EIF4A2, PRB2, CYTH2,
BSN, CST1, CADM1, ROM1, CD63, ATP4A, DTX3, FUT6, BHMT2, BCL2L1, XYLT1, LDOC1, EML2, KCND2, CYP2W1, ARSD, PRB3, ACADVL, IL1RAPL1, TUT1, SNPH, TCN1, DNAI1, IL37, LOC124908558,
FAM110D, SH3GLB1, UBQLN3, BLVRB, PARM1, SCFD1, RGS6, GRIA2, PANX1, TPP2, MAP6D1, FGF17, CPLANE2, JTB, POM121, CREB3L1, KCNK7, DENND10, ELL2, IL23A, AGBL5, EEIG1, CLDN9, THBS3, MOG,
YIF1A, ATP6V1G2, CDKN1C, CPT1A, ZFYVE9, ALDH6A1, CYP17A1, PLEKHB1, CAB39L, DUX4, KCNA2, CLIC4, CYP1B1, TXNDC5, GPR137, CELF3, NRIP2, NPHS1, FNDC3A, CTIF, ANXA5, LAD1, VPS13C, DLGAP1, CFAP44,
NPDC1, GYG2, GDF5, PSKH1, DHX32, GPT, DDR2, FSTL4, GRINA, FGF21, HEG1, HGD, HPS1, HDAC5, SNAP91, ALDH3A1, EDNRA, ASH1L, COLQ, SLC13A3, ATP2C1, ROGDI, SDC4, WWC3, SIK3,
PIM2, CALCOCO2, CAPRIN2, PEDS1, NEBL, PGGHG, NBPF3, NGRN, PBXIP1, TMEM214, INSR, TFG, IRF6, CACNA1C, TMEM94, ASAP2, TSTD1, IFFO1, HKDC1, ATM, ARFRP1, ADAM17, MLPH, RUNX1, PICK1,
BRINP2, ARAP1, ITGA2, RAMP2, SSTR5, FKBP11, UPP1, RNF122, NAGLU, P2RX3, UPF3A, GNLY, PIP4K2A, SPINT1, ARSF, GRM4, ERCC1, KDSR, GLCE, SEMA3G, ATP12A, USO1, PPIB, CASP7, RRAGA,
RNLS, IL18BP, STXBP5L, KDM5A, MYF5, TECPR2, CYP19A1, SH3BP5, PARP6, CEMP1, SCT, TTC17, BTG1, FUT5, FBXL8, EFL1, PRUNE2, SULT2B1, TRIM29, TINF2, ARHGDIG, LCN2, COX7A2L, NPAS1, TRPV6

Decreased expression (960):
POLE2, PCNA, CCNB2, CDC20, DCK, STMN1, UBE2C, AURKB, KIF4A, CDC45, KIF20A, CDK1, CCNA2, PSRC1, BIRC5, GINS2, MYBL2, KIF14, KIF11, DLGAP5, MCM3, ASF1B, MAD2L1, TOP2A, CDCA8,
NCAPH, ASPM, AURKA, SUV39H1, RFC2, NCAPD2, CCNB1, FEN1, HJURP, TTK, MCM10, NUP85, TRIP13, ZWINT, KIF18B, PLK1, MCM7, CDCA3, CENPA, RACGAP1, HMGB2, TPX2, FOXM1, KIF15, DTL,
LMNB1, MCM5, OIP5, FABP5, CCNF, NUSAP1, EXO1, TACC3, NCAPG2, SPC25, CDC6, CEP55, HMMR, ERCC6L, PBK, CENPM, TK1, BRCA1, YKT6, RFC3, LBR, MCM6, NEK2, GINS1, DNMT1,
DEPDC1, FANCI, VRK1, FBXO5, SPDL1, RPA3, RGS2, MKI67, KIFC1, SNRPA, NDC80, UBR7, PARP2, GTSE1, POLA2, MIS18A, TROAP, RAD51AP1, SHCBP1, NUP93, NEIL3, CHAF1A, RRM2, CENPN, PARP1,
TRAP1, C1QBP, HAT1, POLD1, AUNIP, SMC4, MCM4, KIF23, PRC1, DSCC1, STIL, PIMREG, CDT1, TMPO, TSPAN4, RRM1, FIRRM, CHEK1, CDKN3, RFC4, SPAG5, MELK, PUF60, CENPU, ORC6,
KIF18A, DSN1, GINS3, PRPF4, RFWD3, CHAF1B, DHFR, ADRB2, PARPBP, HOXA5, H2AX, CENPE, CDC7, ATAD2, NCAPG, DBF4, BZW2, HMG20B, LSM5, PLK4, NUP37, GMNN, PDSS1, CDK2, DTYMK,
CKS2, PCLAF, DDX39A, BORA, PTTG1, ZWILCH, POLK, SKA1, PAFAH1B3, HACD3, RAD54L, CD320, DONSON, CDCA4, UNG, CDK7, CHEK2, PSMG1, TRMT5, SRSF2, CENPF, LSM3, RBL1, GTF2A2, CENPI,
MCMBP, RPP30, HERC6, KIF22, POLE3, CKS1B, RUVBL2, KNTC1, SNRPD2, SRSF3, MRPL19, UXT, MYCBP, NDC1, TRAIP, CSTF2, TMEM109, MSH2, NCAPD3, CDC25C, ARHGAP11A, NASP, BID, HDAC2, ECT2,
RPL39L, LSM4, SNRPE, LSM2, WDHD1, CBX3, TRIM28, CSE1L, TUBA1B, PRR15L, TEX10, RPIA, GTPBP8, TP53RK, NLRP2B, EFEMP1, SIVA1, MRTO4, DUT, CENPX, ITGB3BP, TDP1, GPR88, ADISSP, UBE2S,
FXN, UCHL5, RFC5, NAT10, DNAJC9, TIPIN, EZH2, COQ3, NUP62, BARD1, BUB1B, RAD51, GEMIN2, MRPS2, FANCG, PPIH, SNRPF, TIMELESS, POLR3K, CKAP2, H2AZ1, HMGN2, NDUFS3, HELLS, CDK4,
SNRPB, WRAP53, PSMC3IP, MYBL1, XRCC6, TUBB4B, RAB33B, SLC25A46, TEDC2, HAUS7, PSMA2, E2F8, MRPL12, SLBP, POLA1, SNRNP25, HMGB3, GPSM2, USP1, LRIG1, RMI1, HNRNPM, NETO2, NUDT1, RUVBL1,
PRPF31, CDC25A, USP39, QRSL1, POLR1G, YEATS4, AHSA1, PLEKHJ1, LRRC40, TTI1, OXCT1, SNRPA1, NUP107, RBM14-RBM4, TAF5, EIF4E, WDR76, ABT1, LSM7, XPO1, EXOSC9, POLR1A, ITGAE, NUP155, ARHGAP19,
NIF3L1, FASTKD3, DNA2, BUB1, ANP32E, TTI2, DEK, PSMB8, HMGB1, TMSB10, EBNA1BP2, NUP205, BRIX1, SETMAR, NUP160, POLE, HNRNPA2B1, BLM, DNTTIP2, POLR2L, PFAS, TTF1, RAD54B, CTCF, GAR1,
FAM32A, DNAJC15, NEMP1, CENPS-CORT, CBR3, TYMS, EMC8, ICOS, HNRNPF, ESPL1, TUBB6, SDHAF3, GTF3C4, OAT, KDM1A, NSD2, TIMM8A, TUBA1C, ZNF83, MTHFD1, ATAD5, SRI, SF3A3, ZNF207, KBTBD4,
GINS4, BAG3, YJU2, B4GAT1, CUTC, BANF1, HSPB1, PYY, TUBB, HMGN1, NOP16, MTERF3, WEE1, ARL6IP1, PMPCA, CYCS, LOC102724594, CASP8AP2, HNRNPR, SLC35F2, CDC23, TIMM9, PNRC2, HSPE1, CD24,
ATRIP, URB2, SNRNP40, TOMM34, UBE2D1, FBL, MRPL17, HADH, ILF2, ZMYM1, RNPS1, TXNDC9, PAK1IP1, MRPL39, POP7, MRPL16, TCOF1, FRAT2, ZNF586, DCTPP1, CDKN2C, FUS, SMNDC1, MCRS1, GEMIN4,
SMAGP, UQCR10, KPNA2, ATG5, RLIG1, ELAVL1, ABHD11, SNRPD3, PYDC1, KIF20B, CRLF3, VBP1, NIPSNAP2, SNRPG, MRM2, IDH3B, TIMM10, COMMD9, CCT8, SRSF7, PTGES3, NUDT15, TFB2M, ANO3, CSTF1,
CHRNA5, PSMB10, GPD1L, DBR1, WDR77, CENPQ, POLR1B, CLN6, CCT6A, HIRIP3, ERAP2, COQ2, AKT1, SLC37A4, EXOSC2, ZNF143, MRPS17, CPNE3, ZDHHC6, RAD21, PSMC6, DFFB, INCENP, FBLN5, FASTKD5,
SLC25A10, LANCL2, ACYP1, NUP43, PTBP1, TBP, EIF4A3, KANSL1, YWHAH, CHERP, TUBA1A, E2F1, CDKN2AIP, ELAC2, GABPA, ORC3, ELOVL6, PXMP4, KRT13, NUP54, LARP7, UTP20, TRA2B, SS18L2, EXOSC10,
UTP6, GEMIN6, IMPDH2, HSPBP1, RBMX, POLG2, ENY2, PTMA, SHQ1, SESN1, DARS2, NSMCE4A, ARHGAP15, TFAM, CACYBP, POLR2K, TMX1, FAM111A, PAXIP1, TUBGCP4, ANP32A, PRRG4, PPP1R8, RCC1, HNRNPD,
ZNF443, DHX8, DNAAF2, IFITM3, COA1, RBM23, LAS1L, CEP76, PSMC3, MRPL42, MDC1, PA2G4, SUPT16H, TCERG1, SARS2, ENOPH1, TEFM, NIP7, IFIT1, YARS2, RBM48, GJD3, HSPA14, CISD1, DHX29,
CETN3, HEATR1, MXD3, NFYB, PRCC, CEP192, SMARCE1, SLC43A3, SUZ12, COX16, HPS5, MTA2, MPHOSPH10, RAN, SLIRP, PRKDC, PPY, MAB21L2, FANCA, NKRF, PRMT1, POLR2D, MEX3D, SNU13, TBC1D1,
ZNF551, ZBTB24, MAK16, ATP5F1D, TMEM33, ANAPC1, CCNC, NELFB, MYC, NOL11, HSPA8, NDUFB6, CTNNAL1, PRMT3, XRCC5, C1GALT1C1, ARID4B, TUBG1, PSMB3, ZNF107, DHX15, CAPRIN1, HOXA2, BUB3, KIF2C,
TMEM177, AGPAT5, DNAAF5, ZNF16, APOBEC3A_B, SMN2, TCP1, ARHGDIB, PPID, PEX3, SLC1A3, TBC1D10C, WDR3, ZNF273, CA3, HBE1, ACTR3B, MIS18BP1, SAP30, TIMM13, PSMG2, PGAM4, DCAF15, NOLC1, KRT4,
JPT1, RANGAP1, SDHB, RECQL4, MAPKAPK3, DNAJC5, HOXA1, POLR1E, POLR2H, HNRNPA3, NOC2L, SRMS, TMEM106C, SPTLC1, PRIM1, APEX1, MORC3, FBXO3, DHRS11, TTYH1, RBM12, MRPS34, EMC9, DAZAP1, COPS4,
GTPBP3, LSM6, CD58, THOC1, VDAC3, NUP133, RABL6, RTL10, PLSCR1, PPP2R3C, PDCD2, CMC2, NAE1, ZNF587B, ZW10, XRCC4, PPP2R5D, CWF19L1, TSEN34, NOC3L, SRSF1, PSME2, POP5, FGFR3, TMEM14A,
MED28, POLD2, RBM42, LOC128966597, BACE2, PUS1, RRS1, FN3KRP, POLR1F, PPP1CC, HERC5, PLEKHF2, SF3A2, NOL8, HILPDA, MRPS27, CAAP1, ECHDC1, MT1X, HMGN4, ZNF324, UMPS, CKLF-CMTM1, SUMO4, ZNF587,
MRPL18, GALP, THOP1, ADSL, FRG1, ARPC1A, SPPL2A, TAF1A, RPL36A, HAUS6, FCF1, CDC37, UFD1, PSME3, TOMM22, TFCP2L1, PRELID3B, PTGER4, NAA15, MAGEB2, C2CD5, LSM12, FKBP5, GCG, GYS1,
NCS1, NUDT21, PALB2, PRKAR2B, METTL4, POLR2J3, PCMT1, ABHD10, CDC42EP4, PRIM2, HEATR3, MPHOSPH9, TIMM23, TRIM22, MTAP, KLHL26, PHTF2, TRH, MCM9, SLC5A6, EFHD1, NME1, TENM4, POLR2E, PHACTR4,
DERA, THEM6, ZNF134, OSGEPL1, PMCH, RNF138, SNRPB2, TEAD4, NXT1, PYCR3, PUS7, GGCT, TSEN2, ANAPC15, ELP5, CDC27, FAM3C, ARK2N, GCFC2, DHX9, YTHDC1, RNASEH2A, CENPC, ING3, WARS2,
MLF1, FKBPL, EGLN1, SEPTIN7, SNX10, EIF2S1, DEXI, MBNL1, LUC7L2, GPN3, NUP50, BAZ1A, DDB2, TMEM38B, TOMM6, H2AZ2, GNAI3, SNX5, SF3B3, XPNPEP1, MAGOHB, PTK2, HSPD1, MSH6, NLE1,
DNAJB1, MCTS1, GSTM5, CACTIN, CDK6, CS, LAMP5, RNPEP, SUMO2, ELOC, HSP90AB1, CCT2, SRRM1, HAUS3, TSNAX, DCLRE1B, PSMB9, POLR2F, ADI1, SLC9B2, SNRPC, SMCHD1, CFAP20, CLPP, FASTKD4,
MRPL34, SSBP1, RIPK4, NHP2, H1-10, GET3, NPM3, DDX11, MS4A6A, CCNE1, RANBP1, IFIT5, ZNF211, CBX1, ABCE1, JPT2, FNBP1L, NDUFA8, TCF7L1, EIF3I, ELP4, PSMA3, IFRD2, GPR18, REEP4,
ARMC1, PKIA, GADD45B, UBL5, MCAT, WDR43, BCS1L, NR2F6, PAICS, TFDP1, PSIP1, SSRP1, SMARCC1, NDUFA7, CHTOP, KLHL7, SLC19A1, MAPK1IP1L, MRPL35, LGR4, HDHD5, TLK2, BCLAF1, CROT, CHCHD7,
CCNT1, RINT1, QSER1, NOP56, CIAO1, RALY, FXYD1, MT1E, CDC40, PNLIPRP2, NAP1L4, LMNB2, LOC100533997, LAPTM4B, BNC2, DPH2, PRR11, RNASE7, CAPZA1, LIN7C, GPN2, RAI1, ADRM1, MRPL11, PRMT5,
RPUSD2, CEP70, CKAP5, EED, ABCD3, JMJD6, SLC25A2, WDR83OS, TDRD7, GDE1, ADAMTS3, THAP11, ZC3HAV1, CCDC86, HAUS4, BICD2, PALS1, TLR3, SRSF10, CKB, STARD7, SMC3, PSMD13, FARSA, PUS7L,
LPL, TMEM9B, ERI2, PPP2R1A, CLCA4, BCL7B, ERLIN1, ANP32B, RPLP2, NCLN, TWNK, MTF2, TOR3A, IPO7, LYSET, TRIM21, SF3B4, ABHD17A, TPGS1, POLM, QTRT2, LSM8, SEPHS1, RPS5, ALKBH1,
CRYAB, GAMT, U2SURP, CA9, TATDN2, WDR18, ZFP37, ECEL1, NEK4, NDUFA5, MRPS35, PADI3, DHX30, TOR1AIP2, SINHCAF, NDUFB3, MAGEA12, DPM1, CD1D, DDX46, RBX1, FGL2, TAF11, EXOSC8, MRPL4,
ISG20L2, HIRA, PWP2, SELENOW, DDX60, ZSCAN5A, BTBD1, SOCS5, UBAC1, MFAP1
